# NDUFC2

Organism: Homo sapiens
Source: Enrichr library LINCS L1000 CRISPR KO Consensus Sigs
Set type: genes differentially expressed after knockdown, knockout, mutation or overexpression of the named gene
Resource: https://maayanlab.cloud/sigcom-lincs/#/Download

Up-regulated or higher (247):
AADAC, ABCA2, ACADVL, ACOT9, ACP5, ACTN1, ACTN4, ADI1, ADIPOQ, AGTR1, ALCAM, ALDH1B1, ALDH2, AMIGO2, AMOTL2, ANXA9, AOX1, AREG, ARPC4, ATF3, ATP10A, ATP10B, ATP7B, ATP8B1, AZGP1,
BASP1, BCL2L14, BHLHE41, BICC1, BIK, BIN1, BTG1, BUD23, C1QTNF3, C1R, C1S, CASP2, CCL19, CCL5, CCN1, CCN2, CD52, CD82, CD8A, CD9, CDCA4, CDK9, CDR2L, CENPB, CFB,
CHAC1, CILP, CLIP2, COL10A1, COL11A1, COL16A1, COL5A1, COMP, COQ8A, CPB1, CRIP1, CSF2RB, CST7, CTSW, CXCL10, CXCL11, CXCL12, CXCL9, CYBB, CYFIP2, CYP2E1, DAB2, DCN, DDX21, DEGS1,
DHCR24, DIPK1A, DIXDC1, DNAJC12, DOCK10, DOHH, DSC1, DSE, DUSP5, ECM1, EEF1D, ELF3, ELN, ENO3, EREG, FA2H, FABP4, FAP, FBXW12, FCER1A, FDXR, FERMT1, FIS1, FLG, FPGS,
GADD45GIP1, GAS1, GATA6, GBP1, GDF15, GGH, GJB1, GLYAT, GNLY, GOLT1B, GPR171, GPX1, GPX4, GREM1, GSTO1, GTF2H3, GZMA, GZMB, GZMH, GZMK, HIP1R, HLA-DQA1, HMGCS2, HNRNPL, HOXB2,
HOXB6, HOXC6, HSD11B1, HSPA1A, IDO1, IER2, IFI35, IFI6, IFRD2, IKBKE, IL15, IL20RA, IL32, IL7R, INHBA, ITK, JMJD6, KANK1, KIAA0930, KLK6, KLRK1, KRT23, LGR5, LMNB2, LOXL2,
LRRC15, LSP1, LST1, LTB, LYZ, MAP7, MEOX1, MICAL2, MINPP1, MMP9, MNAT1, MRPS16, MXRA7, MYRF, NAT1, NDUFB8, NDUFS7, NEDD4, NKG7, NNMT, NRIP3, NUSAP1, NUTF2, P4HA1, PCBP4,
PCNA, PDP1, PDZK1, PERP, PHLDA1, PIN1, PLA1A, PLA2G7, PLAAT3, PLEK, PLIN1, POF1B, PPBP, PSMB10, PSMB9, PSMD13, PTGES, PTPN3, PTPRCAP, PTPRD, PUF60, PXDC1, PXDN, RAB32, S100A8,
S100A9, SCGB1D2, SCGB2A2, SCYL3, SDC1, SERPINB7, SFXN3, SLAMF7, SLC1A1, SLC27A2, SLC38A1, SLC44A4, SLCO1B3, SMAD7, SPINK1, SPON2, SRC, SRGN, SSNA1, STAP2, STK10, STK32B, TAP1, TARP, TBC1D8,
TCL1A, TEX30, TFPI2, TGFB1I1, THBS1, THBS2, TIMM13, TMEM40, TMEM63A, TNFAIP2, TNFRSF14, TNFRSF25, TOX3, TPM2, TRIM16, TSPO, TYROBP, UBE2G2, VCAM1, WT1, XPNPEP1, ZBTB18

Down-regulated or lower (246):
A2M, ABAT, ABCG2, ABHD4, ACKR3, ADGRF5, ADGRL2, AGR2, AHCYL2, AHNAK, AKR1B10, AKR1C1, AKR1C2, AKR1C3, ALDH1A2, ALDH3A2, ANGPT1, ANOS1, AQP1, AQP4, ARG2, ARHGAP6, ARHGEF3, ARL4A, ARMCX2,
ASXL2, ATP1A2, CADM1, CAPN6, CAV1, CCDC88A, CCNB1, CCNG1, CD200, CD302, CD34, CD93, CD99, CDA, CDC42, CDH1, CHI3L2, CHN1, CHODL, CHST2, CLEC2B, CLEC3B, CNOT4, COG5, COL15A1,
COL21A1, COLEC12, CP, CPE, CRABP1, CREB3L2, CTNNA2, CYBRD1, DCLK1, DIO2, DLK1, DMD, DPYD, EDN3, EDNRA, EGFL6, EIF4G1, ELOVL2, ENTPD1, EPCAM, EPS8, ESD, F13A1, FABP7, FCGBP,
FCGR2A, FGG, FKBP5, FLT1, FOLR1, FOXG1, FZD5, G6PD, GALC, GALNT3, GJA1, GLUL, GNAQ, GNAS, GOLGA8H, GPC3, GPM6B, GPX3, GREB1, GSTM3, GULP1, HACD3, HEY1, HHEX, HILPDA,
HIPK1, HIRA, HMGCS1, HPGDS, HS2ST1, HSPB8, ID1, ID3, IDH1, IFT57, IGF2BP3, IGFBP5, IGSF1, IKZF1, IL13RA2, IL6ST, IMMT, INHBB, IQGAP2, ITM2A, ITPR1, KDR, KIF1A, KLF10, KRT19,
LAMA4, LCP2, LDB2, LMO2, LMO3, LMO4, LPAR6, LTA4H, LYL1, MAF, MAFB, MAGEA3, MAGEA6, MAOA, MAST4, MDFIC, ME2, MECOM, MEF2C, MGP, MPPED2, MRTFB, MTUS1, MYH11, NBPF10,
NCAM1, NDP, NEFM, NFKBIE, NID1, NMB, NOTCH3, NPTX2, NRCAM, NRGN, NRP1, OLFM1, OLFML2A, OPHN1, OPN3, OXA1L, PCDH17, PITX1, PLCB1, PLK2, PLPP3, PLPPR4, PLTP, PLVAP, PNMA8A,
POSTN, PPL, PRAME, PRKD3, PROM1, PRPH, PTGER4, PTN, RB1, RCBTB2, REV3L, RGCC, RGS5, RNASET2, ROBO1, RREB1, RSRP1, SATB2, SCD5, SCG2, SDC2, SEC14L1, SELENBP1, SELENOP, SERPINA1,
SERPINA3, SERPINI1, SFTPA2, SFTPB, SFTPC, SLC16A1, SLC2A3, SLC2A5, SLC35G2, SLC6A14, SLC7A7, SLIT1, SLIT2, SLPI, SMAD1, SMARCA1, SNX7, SOBP, SPARCL1, SPRY1, STC1, STOM, STX12, SVIL, TBC1D1,
TBX2, TENT5A, TFPI, THSD7A, TKT, TMT1A, TMX4, TOX, TRAF3IP2, TRPS1, TSPAN7, TUBA1A, TUBB2B, TWIST1, UCHL1, VEGFA, WASF2, WIF1, ZC3HAV1, ZFP36L2, ZNF331
